# Rat diaphysealfemoralcallus 6 weeks vs 26 weeks GDS1995 aging:115

Organism: Rattus norvegicus
Source: Enrichr library Aging Perturbations from GEO
Set type: genes differentially expressed between older and younger samples
Resource: http://www.ncbi.nlm.nih.gov/geo/

Up-regulated or higher (281):
Acta1, Acta2, Actc1, Actg1, Actn2, Aebp1, Ahnak, Akr1a1, Aldh2, Aldoa, Alpl, Ampd1, Ankrd1, Anxa2, Apoe, Aqp1, Arfgap2, Arpc4, Asb2, Asph, Atp2a1, Atp2a2, Atp5f1b, Atp5f1e, Atp5po,
Atp9b, Auh, Bin1, Bsg, Ca3, Cacna1s, Cacng1, Camk2b, Cap2, Capns1, Casq2, Ccl2, Ccng1, Cd151, Cd59b, Cd74, Cdc37, Chrna1, Ckm, Clu, Col1a2, Col3a1, Colq, Copz1, Cox6a2,
Cox8b, Coxfa4, Cpsf4, Cpt1b, Crp, Crtap, Cryab, Csde1, Csrp1, Csrp3, Cst3, Cxxc5, Cyc1, Cyp2a1, Ddx3x, Des, Dnaja4, Dnajb5, Dnm1, Drd3, Dynlrb1, Ece1, Edf1, Eef1a2, Eef2,
Eif2b4, Eif3b, Eif4a2, Eif4e2, Emp1, Eno1, Ercc1, Fabp5, Fabp6, Fbxw5, Flnc, Fth1, Ftl1, Gaa, Gabarap, Gapdh, Gnas, Got2, Gpc1, Gyg1, H19, Hdlbp, Helz, Higd2a, Hras,
Hsp90ab1, Hspa8, Hspb1, Hspb6, Hyal2, Idh2, Ifitm3, Igfbp6, Ighg1, Il4r, Iqsec1, Itga7, Jph2, Kcnj11, Klhdc3, Klhl41, Klk1, Lamb2, Ldb3, Ldha, Lgals1, Lgals9, Lmna, LOC100361879, LOC100362110,
LOC100363671, Rpl19l4, LOC100366233, LOC361942, LOC499182, LOC499355, LOC683399, LOC687048, Zfp106, Rpl32l3, Map1lc3a, Mapkapk2, Mapt, Mdh1, Mdh2, Mif, Morf4l2, Mrfap1, mt-Cytb, Myadm, Mybpc1, Mybpc2, Mycbp2, Myf6, Myh1,
Myh3, Myh6, Myh7, Myl1, Myl11, Myl12a, Myl2, Myl3, Mylk2, Napa, Ndrg2, Ndufs7, Ndufv2, Ndufv3, Neb, Nek7, Nexn, Nfix, Nme2, Nnt, Nphp1, Nr4a1, Oaz1, Olr1469, Pcbp4,
Pcolce, Pdap1, Pdha1, Pdlim1, Pdlim3, Pebp1, Pfkm, Pgam2, Pgm1, Pkia, Pkm, Plec, Plin2, Plod3, Plpp1, Pls3, Pmepa1, Postn, Ppp2r1a, Psmb4, Psmb5, Psmd11, Pth1r, Ptov1, Pvalb,
Pygm, Rab12, Rabac1, Raf1, Rcn3, RGD1562409, Rpl10, Rpl13a, Rpl17-ps1, Rpl28, Rpl31, Rpl35, Rpl3l, Rpl7a, Rpl9, Rplp0, Rps11, Rps18, Rps2, Rps26, Rps3, Rps5, Rps9, Rpsa, Rrad,
RT1-Ba, RT1-Bb, RT1-Cl, RT1-Da, RT1-Db1, S100a10, S100a4, Scd, Scn1b, Selenow, Serinc1, Serping1, Serpinh1, Sirt2, Slc25a11, Slc25a4, Slc29a1, Slc4a3, Smim12, Smpx, Sncg, Sparcl1, Sqstm1, Suclg1, Svil,
Tagln, Tcap, Tecr, Thbs4, Timm17a, Timp1, Timp2, Tmbim6, Tmt1b, Tnfrsf1a, Tnnc2, Tnni1, Tnni2, Tnnt3, Tpi1, Tpm1, Trim54, Ttc3, Txnip, Uaca, Ubb, Ubc, Ube2j2, Ubxn1, Uqcr11,
Vamp2, Vat1, Vdac1, Vim, Vps4a, Ybx3

Down-regulated or lower (318):
Acan, Acp5, Actb, Alas2, Alox15, Anapc5, Anxa1, Ap2m1, Arl4a, Arsb, Aspn, Atp1b3, Atp2a3, Atp5f1c, Atp5pb, Atp5pd, Atp6v0c, Atp6v1a, Atp6v1c1, Atp6v1d, Atp6v1f, B2m, B4galt6, Basp1, Becn1,
Bglap, Bgn, Bnip3l, Btg1, Cacna2d1, Canx, Capg, Capn6, Capza1, Cbx1, Ccnl1, Cd24, Cd47, Cd48, Cd53, Cd82, Cd9, Cdc42, Cdc42ep3, Cdk4, Ceacam4, Ckb, Clta, Cltc, Cnbp,
Cnn3, Col11a1, Col12a1, Col1a1, Col2a1, Col5a1, Copb1, Coro1a, Cox4i1, Cox6a1, Cox7a2l, Cox8a, Cpe, Cpq, Mcpt1, Cstb, Ctbs, Ctsk, Ctss, Cycs, Dbp, Dcn, Defa5, Dhx9, Dnaja1,
Dut, Eaf1, Eif4g2, Eln, Eloc, Emb, Epb41, Ezr, F2r, Fcgrt, Fen1, Fhip2a, Fkbp1a, Fstl1, Furin, Gabarapl2, Gata1, Gja1, Gnai3, Gng10, Gng5, Gpx1, Grb10, Grn, Gstm2,
Gstm5, Gsto1, Gusb, H1f0, H2az1, HBA1, Hbb-b1, Hmbs, Hmga1, Hmgb1, Hmgb2, Hmox1, Hnrnpa2b1, HNRNPA3-PS1, Hnrnpab, Hnrnpf, Hnrnpk, Hnrnpu, Hp, Hprt1, Hsp90aa1, Hspd1, Ibsp, Id2,
Id3, Igf1, Igfbp3, Itga2b, Itgb1, Itm2b, Itpr3, Kctd13, Lcn2, Lcp2, Lgals3, Hbbl1, LOC100361259, LOC100362049, LOC100363434, Rps24l7, Lypd8l1, LOC257642, Hba-a3, RT1-T24-4, LOC366772, H2az2, Cox6b1, Rpl23a-ps20, Lox,
Lta4h, Ltbp1, Lum, Lyz2, Macroh2a1, Mcm6, Mcpt8l3, Metap2, Mgp, Mgst1, Mmp13, Mmp14, Mmp16, Mmp2, Mmp23, Mmp9, Mpc1, mt-Atp6, mt-Co1, mt-Co2, mt-Co3, mt-Nd2, mt-Nd5, Mt1a, Mt2,
Mt3, Myh2, Myh4, Myl12b, Myl6b, Myl9, Naca, Ncoa4, Ndufb9, Ndufc2, Nfkb1, Nme1, Npm1, Ca2, Nrgn, Nucb1, Nudt4, Nup210, Omd, Oxr1, P3h4, P4ha1, Padi4, Paics, Pcna,
Pdia3, Pdia6, Pf4, Pik3cd, Plekho1, Pnn, Pnrc2, Pomp, Ppia, Ppib, Ppp1cc, Prdx2, Prg2, Prkag1, Prss35, Np4, Psap, Ptma, Ptn, Pttg1, Rab11fip3, Racgap1, Rack1, Rap1b, Ratnp-3b,
Rcn2, Rgcc, Bacc1, Adissp, Hmgb2l2, RGD1564318, Cd36l1, Rpl15, Rpl17, Rpl18a, Rpl19, Rpl22, Rpl24, Rpl26, Rpl27a, Rpl29, Rpl36, Rpl36al1, Rpl37, Rpl39, Rpl4, Rpl6, Rpl8, Rplp2, Rpn1,
Rpn2, Rps10, Rps12, Rps14, Rps15a, Rps16, Rps17, Rps21, Rps23, Rps24, Rps25, Rps27a, Rps3a, Rps4x, Rps6, Rps7, Rps8, Rsad2, RT1-A2, RT1-A, S100a8, S100a9, Sart3, Sdc3, Sdcbp,
Sec61b, Selenop, Septin5, Serinc5, Serpine2, Sfpq, Sgk1, Slc25a3, Slc25a51, Slc40a1, Slfn2, Smarcd2, Snrnp70, Snrpel1, Spn, Spp1, Srgn, Srsf5, Ssr3, Ssr4, Stk38, Stmn1, Sub1, Taldo1, Tbk1,
Tf, Tfrc, Tmsb10, Tmsb4x, Tnn, Tpt1, Tsc22d1, Tspan3, Tuba1a, Tuba1b, Txn2, Uba52, Ucp2, Ywhab, Ywhah, Ywhaz, Zfand6, Zfp36l1, ZH16

Study: GDS1995
